Gene list: NR2E3 OE MOUSE GSE5338 CREEDSID GENE 2384
Species: Mus musculus
Database: Enrichr library TF Perturbations Followed by Expression
Study: GSE5338
Set type: genes differentially expressed after knockdown, knockout, mutation or overexpression of the named gene
Resource: http://www.ncbi.nlm.nih.gov/geo/

Up-regulated or higher (100):
Cnga1 Cnksr1 Mex3b Sec22c Cd8b1 Zbtb18 Samd4 Ndrg1 Sgk1 Dynlrb2 Edn2 Lrrc2 Pde6b Herc3 Cd47 Def6 Serinc5 Samd7 Hpcal4 Gngt1 Prkca Cdr2 Mogat1 Trim54 Dpysl2
Spata1 Rock2 Isl2 Gpr152 Camk1d Slc2a13 Cldn25 Ybx3 Chsy1 Asphd2 Hipk3 Pdc Tnpo1 Irs1 Hk1 Ripk4 Adgrf4 Nudt6 Ptpn20 Mboat1 Slc24a1 Phldb2 Cadps2 Hapln4 Gadd45b
Akap12 Btc Klhl29 Itga4 Ahrr Dhrs3 Map1a MT2A Selenop Anxa2 Pde6a Tmem35a Zfyve28 Kcnj14 Aqp1 Nr2e3 Klhl9 Agtpbp1 Cngb1 Nuak2 Frmpd1 St8sia1 Rasgef1a Fbxl5 Slc1a1
Heg1 Setdb2 Ankrd29 Clec5a Rho Zfp36l2 Tnnt2 Coro2a Fhip1a Mmd B4galt1 Saa2 Pcolce Cartpt Pcmtd2 Tnfrsf13c Gnaz Caprin2 Spry2 Alpl Fnip2 Srgap1 E2f6 Polr2k Hey2

Down-regulated or lower (389):
Map7d1, Tuft1, Vcp, Epha10, Ski, Meis2, Commd10, Insm2, B3glct, Cntln, Ampd2, Kcnh8, Bnip3l, Clpb, Usp46, Map6, Gem, Pard6b, Sdf2, Slc17a7, P4hb, Pigp, Ralyl, Scrn1, Crybg3,
Itprid2, Arhgdib, Dancr, Mettl9, Sar1b, Emc3, Apex1, Cdc25b, Kdm2b, Cdh11, Ptprg, Ddx3y, Trappc2, Htra1, Rgl2, Psap, Atp6ap1, Gins1, Nudt11, Opn1mw, Pomp, Anp32b, Tmem106c, Swi5, Hspb6,
Eid2, Trim9, Fam89a, Hunk, Prickle2, Appl2, Vamp4, Hspa5, Tnfsf13, Pcdha2, Pde6h, Xpc, Adcy2, Harbi1, Spcs3, Atp6v1c1, Gpat3, Spred1, Fam114a2, Tmsb10, Pik3r1, Wwc1, Fabp7, Mb21d2, Mgat4b,
Fras1, Casp2, Gnb3, Clic4, Elovl5, Pradc1, Kcne2, Scrib, Ppip5k1, Camk2n2, Smug1, Bcap29, Gngt2, Psmb7, Plec, Nhlh2, Bhlhe22, Pik3r3, Paqr3, ZNF483, Mrps23, Hspa1b, Egflam, Ago1, Wscd2,
Idi1, Pip4p1, Slc18b1, Arr3, Ncoa6, Hsp90b1, Pnpla3, Il18, Gzf1, Ripply3, Bud31, Zdhhc16, Wdr31, Zmym1, Armcx1, Tax1bp3, Antxr2, Cacybp, Nrcam, Ddx20, Opn1sw, Scarb1, Cltrn, Pik3c3, Fitm2,
Plpp5, Slitrk6, Emc10, Gdpd3, Ephx2, Slc25a33, Dnaja1, Lrrc75b, Crot, Pgd, Col4a5, H19, Pygm, Rad51, Rhoq, Myo1h, Abhd3, Tcta, Farp2, Ptgr3, Vps37b, Swsap1, Polr3gl, Guk1, Mrps35,
Mcts1, Gpr155, Ddb2, Casp7, Lars1, Rab33b, Arpc3, Tmeff1, Cct5, Rgs7, Usp10, Fnta, Cadm3, Xbp1, Clk2, Acsl3, Bmp15, Robo2, Notch2, Ank1, Ctdp1, Rgl3, Kctd15, Tafa3, Mzb1,
Snrk, Calu, Ormdl1, Elovl2, Trhde, Septin4, Ajuba, Homer1, Pyurf, Ccne2, Tram1l1, Tmem158, Cct7, Tafa5, Ackr1, Abcb4, Cckbr, Serpine2, Psmd8, Pcbd1, Acbd6, As3mt, Cep170b, Tsr1, Ssr2,
Fbxo25, Rerg, Usp54, Gpatch1, Gas2, Cuedc1, Oser1, Msh6, Sptssa, Uso1, Tmx2, Moxd1, Ubqln4, Cabp5, Tex26, Thsd7a, Dennd4c, Gnat2, Rnd3, Rfesd, Malsu1, Stradb, Slc1a7, Stk24, Sprtn,
Tmem178, Reep4, Pcdh15, Mtnr1a, Unc80, Trim39, Negr1, Pgap4, Pde6c, Slc24a2, Morc4, Frmd3, Cacna1h, Strip2, Lrp4, Bcat1, Tnfsf9, Arl8b, Tmem18, Triap1, Erich6, Macroh2a2, Pgam5, Ppic, Tmem26,
Gsk3a, Svip, GULOP, Brd7, Gckr, Eif1, Guca1a, Lzts2, Aplp1, Rtn1, Cngb3, Plcxd2, Selenos, Strn4, Sowahc, Gabrb3, Pnp, Hars2, Scg3, Fpgt, Osgep, CLCA3P, Mtus1, Pde6d, Dmac2l,
Cldn12, Vezf1, Adrb1, Arhgap33, Eid1, Tusc1, Lrp11, Chic2, Mrps6, Slc4a10, Kpna4, Mtpn, Pank4, Fmnl2, Klhl4, Rars1, Copz1, Bach2, Smpdl3a, Atp6v0d1, Zmym6, Sumf1, Amy1, Ppp1r17, Ccdc136,
B3gnt2, Hspa1a, Eml4, Crp, Rab40c, Polr2b, Pdgfa, Ube2e1, Abhd14b, Rprm, Sphkap, Kcnmb2, Slc49a4, Zfp41, Cdk1, Ppp1ca, Armc10, Slc31a1, Igsf3, Thap11, C1qbp, Lysmd1, Fkbp9, Tmem230, Pals2,
Psma7, Sos2, Otud7a, Galnt13, Otop3, Ppm1e, Kcnd3, Crmp1, Mylk, Camk2b, Abracl, Chkb, Ndufaf4, Znhit6, Dock11, Sh3gl2, Sfr1, Fmn1, Tmem39b, Lig1, Slc35b1, P3h3, Ppfia2, Creld2, Ndufs2,
Tm7sf2, Pdzd8, Olfm1, Rabggtb, Lrrn3, Sv2b, Emc2, Pdha1, Bend5, Fchsd1, Amfr, Dbp, Kdm1b, Tmem70, Smad7, Prdx2, Gabarap, Calm1, Hopx, Megf9, Ehd4, Gabarapl1, L3hypdh, Ttc27, Rspo2,
Riiad1, Smim13, Slc15a2, Rnd2, Txndc12, Donson, Prpf8, Gabrg2, Hcfc2, Socs5, Ece1, Epha8, Ermap, Cabp1
